CD79B
Homo sapiens, Harmonizome dataset CM4AI KOLF21J CRISPRi Gene Perturbation Atlas

CD79b molecule, immunoglobulin-associated beta. The B lymphocyte antigen receptor is a multimeric complex that includes the antigen-specific component, surface immunoglobulin (Ig). Surface Ig non-covalently associates with two other proteins, Ig-alpha and Ig-beta, which are necessary for expression and function of the B-cell antigen receptor. This gene encodes the Ig-beta protein of the B-cell antigen component. Alternatively spliced transcript variants encoding different isoforms have been described. [provided by RefSeq, Jul 2008] (NCBI Entrez Gene Database, 974)

Set type: gene perturbation
Association: gene-gene perturbation associations by differential expression of gene A following perturbation of gene B
Measurement: gene expression by RNA-seq

Increased expression (218):
FCN1, PGR, CRIP1, SH3TC2, OSGIN1, ADAMTSL2, LOC390937, AIFM3, GJB1, CCL5, GFRA3, IL5RA, CARNS1, FAM107A, SERPINB8, TAS2R19, PAG1, MPL, CYP26A1, PHF24, ADAM12, TSPAN19, PLA2G2C, TMEM191B, BMP5,
SP6, RASSF10, PNLDC1, RIMBP2, BHMT2, ABHD16B, OXCT2, SSTR1, MILR1, PON1, NDST4, TRPC5OS, LMO1, MMP20, OR5V1, GNRH2, SHE, PRSS36, DLX4, CRH, ACOT12, SNRNP25, RGL4, TRPV6, TCAF2,
FETUB, SLC22A13, SGPP2, LOC114841035, LRRC3C, CLDN24, CCR3, KCNT1, ZNF257, TFEC, OLAH, IL31RA, SPMIP10, WNT9B, CNTN5, NOTCH2NLB, DYNLT4, ANKRD40CL, PLAAT4, TYROBP, OR1C1, ASB5, FOXC2, VSX2, TNFRSF14,
ARL5C, SLC26A1, SERPINA10, IGFL3, BTN1A1, CD14, MC4R, NANOS2, TXNDC8, VWA5B2, CFHR3, SBK3, CCIN, ATP13A4, ELAVL4, FPR1, TAS2R5, DNAJC8, WEE2, MS4A6E, ZFP57, SCGB1A1, TPSB2, C11orf16, CLEC4M,
PEBP4, GABRR1, LMOD2, ISLR, VWA7, SLC6A17, HSPA1L, C11orf91, RORC, PLA2G4E, GSDMA, SMIM22, RPA4, OPRK1, ZNF541, BTNL9, DHH, TIPE2, PLA1A, HMGB4, ERVV-1, OSR1, TM4SF19, LMX1B, SMPD1,
TMEM255A, GJC2, DCT, RGS4, SLC38A8, C8G, FGB, EPHA5, TPPP2, GSTA5, VAV1, DLX5, TAGAP, GOLGA8N, FAM9B, PASD1, SDSL, KCNK15, GPRC5D, SERPINC1, FLNC, ZNF311, ICAM2, CD226, WNK4,
HRC, TPRX1, IL23R, DDX53, LHX1, SLC10A6, IFNE, GRAP2, LYZL4, RTN4RL1, MAGEA12, FOXP3, ACKR2, FIGLA, MT1A, FRMPD2, MYORG, TPH2, JHY, ARMC12, ST3GAL3, LOXL3, TXNL4A, ACTB, SLC35F1,
NAA10, DICER1, NR4A2, EFTUD2, IGLON5, MAL2, DNAI7, CORO6, YEATS2, MTMR8, KLHDC9, COMMD5, RBM15B, MMS22L, TMEM120A, BGN, NUS1, FKBP7, MTX1, RPL17, ACTG1, RBX1, RUBCNL, USP20, FBXL20,
NBAS, ADSS1, GIPC1, SASS6, SWI5, BET1L, GCDH, STK25, UFD1, FAM3A, MZT1, YOD1, VPS52, TCN2, SCRG1, LYSET, UBFD1, JRK

Decreased expression (77):
MSC, SLC44A4, CCDC38, TMEM229A, SHBG, OR2A1, EIF3CL, MEP1A, POU5F2, GPRC5A, PTX3, ATP1A4, GLRA3, HIPK4, NAGS, C1orf146, NHLRC1, ZNF423, SPINK9, AGA-DT, SPAAR, EXD1, DCAF8, NSG2, PCCA,
EDN1, PCDHAC1, PIK3C2G, LRRC32, HERC1, RAPH1, LAP3, NCMAP, PARP4, SETD5, CEP63, RASGRP4, IFI35, UQCC2, PAPOLA, LEO1, SLC5A2, TRHR, HSF5, HEATR4, GRIN2D, NOL10, TMEM161A, SNAP47, IL4I1,
ZNF723, FNDC11, ACP7, HCLS1, PARD6G, PRIMA1, SSH3, AJUBA, NELFCD, WDR81, SUSD5, APLN, HMGA2, RELL1, AHRR, PRPF38B, ZNF213, ALDH2, SAYSD1, GTF3C3, C1orf56, NUDT17, PRKDC, PEA15, SLF2,
NAT10, TMOD1
